Gene set: Wide Safa Bmdms Hsv-1 GSE120833 1
Species: Mus musculus
Database: Enrichr library RNAseq Automatic GEO Signatures Mouse
Study: GSE120833
Set type: genes differentially expressed between conditions of a GEO RNA-seq study

Up-regulated or higher (250):
Prickle1, Slc6a9, Tcf7, Adcy2, Qpctl, Ets1, Prkcb, Mras, Mmp9, Camkk2, Ugt1a6a, Mmp27, Atrnl1, Plbd1, Wfdc21, Dner, Ighv1-58, Nup210, Nup210l, Pon3, Il16, Sccpdh, Cpt1c, Sez6l2, Hsd11b1,
Cd177, Ctsg, Slco4a1, Mcam, Neo1, Rab44, Jun, Serpinb2, Mrs2, Rnf144a, Mmp2, Pip5k1b, Abca13, Zfhx2, Myc, Calb2, Mmp3, Eif2s3y, Stxbp6, Cnnm2, Rab27a, Setbp1, Cstdc4, Qpct, Mgst2,
Cck, Ndrg1, Pygl, Stfa3, Slc35g1, Kif18b, Pdgfa, Spn, Snta1, Tnfsf13b, Ltb4r1, Map9, Eya4, Fam107b, Prom1, Tmem176b, Brip1, Grk6, Smco4, Ccr4, Kcnn3, Ccr7, Mapk13, Cacna1g, Foxf2,
Gm12896, Dusp6, Cdkn2a, Enpp2, Raver2, Herc3, Arnt2, Ckap2, Zfp362, Csta2, Erg, Kntc1, Kctd14, Slpi, Cd55, Gm28042, Emilin2, Cacnb3, Dapk2, Gm12895, Clstn1, Sh3d19, Epn2, Iqgap3, Asb2,
Uck2, Rnf186, Cfp, Col5a1, Acap1, Kdm5d, Mt1, Lancl3, Ip6k3, Slamf6, Pf4, Pcdhga5, Ddx3y, Cx3cl1, Relt, Ceacam15, Gspt2, Calcb, Adra2a, Radx, Camk2g, Slc39a4, Adgrb2, Wfdc17, Fscn1,
Gas2, Adam19, Slc68a1, Rprm, Tmem156, Adgrl2, Abcb4, Xlr3b, C1s1, Synpo, Mreg, Slc2a9, Tal2, Igflr1, Spint1, Cx3cr1, Myo1b, Wnt6, Pias3, Sema7a, Tmem176a, Glis3, Mpzl1, Ifitm1, Myh15,
Ptger2, Stat4, Mmp8, Pim2, Pcdhgc3, Gse1, RP23-402O17.1, Rnf183, Pygm, Ccdc107, Cenph, Alox5, Rad54b, Penk, Cd33, Sema3c, Nts, Gm14117, Ugt1a6b, Entrep3, GM15662, Il1r1, Fam43a, Tmem119, Arap3,
Kit, Gfra1, Ptprn, Paqr8, Morc4, 4930438A08Rik, Esco2, Aldh3a1, Ptgr1, Uty, Rap1gap2, Bdkrb2, Prr7, Cd81, Acss1, Zfp958, Nek10, Wwtr1, Morn4, Coro1a, Ttc21a, Orm1, Raet1d, Ryk, Ccl22,
Entpd4b, Fcnb, Astn2, Entpd4, Nfic, Diaph3, Adgrg3, Zhx3, Hexim1, Zfyve9, Scrn2, GM10800, Tnfrsf9, Agfg2, Serpini1, Adgrl4, Nomo1, Man1a, Igfbp7, Syne1, Akr1c12, Il1rl2, Depdc1a, Kctd17, C130050O18Rik,
Slc13a3, Tcn2, Cep83, C2cd2l, Rims3, Lars2, Ncor2, Nrg1, Trpm2, Nhs, H2bc24, Tnnt2, Serpine2, Marco, Rbfox2, Adamts7, Slc12a5, Rtl5, Itga1, Tedc1, Ptprm, Dab2, Nanp, Igfbp5, Lmtk2

Down-regulated or lower (250):
Lipn, Ubl5, Sgk3, Pld2, Rcan1, Ighv1-72, Chil3, Ctss, Slc9b2, Gngt2, Timp3, Erdr1x, Adgrg1, Hmgn2, Col24a1, Lpl, Nuak2, Nes, Pltp, Or5v1, Gpx3, Gm14325, Trappc4, Evl, Pld4,
Igkc, Ifi27l2a, Snn, Kynu, Itgad, Ighg2b, Degs2, Ltbp3, Ear2, Tnip3, Ighg1, Npy, Mamld1, Dse, Ssc4d, Sema4d, Ephx1, Gpt2, Mfge8, Trim36, H2-DMb1, Sirpb1a, Slirp, Aldh1l1, Lgmn,
Sgms1, Ly86, Glp2r, Dcaf13, Slc39a10, GM15440, Arhgap25, Igkv4-91, Rpl10, Ighm, Tpt1, Cavin2, H2-Eb1, Srsf2, Cd36, Rap2a, Gm26992, Endod1, Rps5, Slc2a3, Gm29216, Gpr68, Pkp2, Scd1, Vipas39,
Amdhd2, Mcpt1, Eef1a2, Marveld2, Lrp4, Med21, H2-Ab1, Gp9, Ache, Siglecf, Naa20, Gbp8, Gdf3, Selp, Axl, Dennd6b, Ly6g6f, Pcmtd1, Col15a1, Mitf, Tfec, Apoe, Slc30a1, Slc52a3, Dnase1l1,
Gm6741, C920009B18Rik, Cox5a, Alox12, F2r, Ighv10-1, Rasgef1b, Chmp2a, Mfsd2b, Capn5, Arpin, C1qb, Igkv8-30, Anpep, Phlpp1, Eps8l1, Cd4, C1qc, Lrp12, Gucy1b1, Dram2, Appl1, Hspe1, Fabp4, Atg3,
Gp1bb, Itga2b, H2-Aa, Cdkn1c, Hpcal1, Lag3, Ppbp, Uba5, Nrgn, Vamp8, Uba52, Pam16l, Rpl31, Mcrip1, Gpr137b, Rpl37a, Anxa4, Anxa11, Tnc, Crip1, Naaa, Clec7a, Nmnat1, Irag1, Aig1,
Dnmt3a, Mpc1, St3gal5, Fabp7, Pepd, Epor, Frmd4b, Hpse, Igkv5-39, Jpt2, Vcam1, Ddi2, Tnfaip8l3, Map4k3, Fam227a, Klra17, Mrps18c, AB124611, Apobec1, Mamdc2, Fn1, Clcn6, Lrrc32, Tubb2a, C1qa,
Tonsl, Bri3, Fcna, Cers6, Alcam, Igkv12-41, Ciita, Tbca, Gm2a, Vsig4, Itgax, Dcstamp, Ptpro, Stx4a, Fcf1, Brpf1, Cd74, Sqor, Igkv12-44, Pianp, Plxdc2, Serpinb9b, Folr2, Klf9, Dab2ip,
Agap1, Lztfl1, Ltbp1, Mgll, Aldh1a1, Mak, Egr2, Anxa1, Anxa3, Pde1c, Flnc, Tmem178, S100a11, Iglc1, Ncoa4, Dpep2, Vwa5a, Adrb3, Tmc8, Golph3l, Adgre4, S100a9, S100a1, Il18bp, Rnf225,
Ccl8, Kctd21, Rpl36a-ps2, Pde1b, Pdgfb, Klk1b1, Ighg2c, Slc44a1, Clec12a, Acer3, Lipa, Ttc1, Tpt1-ps3, Igf1, Lsp1, Sir2l1, Ckb, Cd5l, Fam13a, Mertk, Prr5l, H2-DMa, Ighv5-9, Vmn1r-ps128, Id3
